GSE149075_2_v_9_foxa2_mouse
Mus musculus (genes given as human orthologs), Harmonizome dataset RummaGEO Gene Perturbation Signatures

rna seq wt veh liver age 8 12 weeks vs rna seq foxa2 ko gw4064 veh liver age 8 12 weeks (RummaGEO, )

Study: GSE149075
Link: https://rummageo.com/term-search?q=GSE149075
Set type: gene perturbation
Association: gene-gene perturbation associations by differential expression of genes across RNA-seq samples from NCBI GEO
Measurement: gene expression by RNA-seq

Increased expression (29):
ALX4, MAGI2, NRP2, MCMDC2, CCNJL, ZNF575, SMPD3, RARRES1, GM2A, CNBD2, MAP6D1, AQP11, PSD4, MR1, SLC15A1, PCLAF, NETO1, PRSS48, ZBTB45, CLEC12B, LARS2, CYP19A1, SLC34A2, OR52D1, MMP13,
TMEM217B, MAP7D3, INHBA, TMEM229A

Decreased expression (51):
- GSTO1 (glutathione S-transferase omega 1)
- AGXT (alanine--glyoxylate aminotransferase)
- ALAS2 (5'-aminolevulinate synthase 2)
- SNX22 (sorting nexin 22)
- TTPA (alpha tocopherol transfer protein)
- PSMC1 (proteasome 26S subunit, ATPase 1)
- APEX2 (apurinic/apyrimidinic endodeoxyribonuclease 2)
- PARK7 (Parkinsonism associated deglycase)
- SLC25A20 (solute carrier family 25 member 20)
- KCNK10 (potassium two pore domain channel subfamily K member 10)
- CAPN8 (calpain 8)
- KLF10 (KLF transcription factor 10)
- CPT2 (carnitine palmitoyltransferase 2)
- CCDC152 (coiled-coil domain containing 152)
- LGALS8 (galectin 8)
- ISCU (iron-sulfur cluster assembly enzyme)
- SPOP (speckle type BTB/POZ protein)
- ATP6AP2 (ATPase H+ transporting accessory protein 2)
- TRIR (telomerase RNA component interacting RNase)
- MOCS1 (molybdenum cofactor synthesis 1)
- LAMP1 (lysosome associated membrane protein 1)
- TINAGL1 (tubulointerstitial nephritis antigen like 1)
- ASNS (asparagine synthetase (glutamine-hydrolyzing))
- RPL35 (ribosomal protein L35)
- CDH9 (cadherin 9)
- ETFA (electron transfer flavoprotein subunit alpha)
- DPY19L3 (dpy-19 like C-mannosyltransferase 3)
- METTL26 (methyltransferase like 26)
- FOXA2 (forkhead box A2)
- GRIP2 (glutamate receptor interacting protein 2)
- C1orf116 (chromosome 1 open reading frame 116)
- PLBD1 (phospholipase B domain containing 1)
- ADRM1 (ADRM1 26S proteasome ubiquitin receptor)
- LMTK1 (lemur tail kinase 1)
- SUGCT (succinyl-CoA:glutarate-CoA transferase)
- LONP1 (lon peptidase 1, mitochondrial)
- PRDX5 (peroxiredoxin 5)
- SLC7A2 (solute carrier family 7 member 2)
- SLC8B1 (solute carrier family 8 member B1)
- ILRUN (inflammation and lipid regulator with UBA-like and NBR1-like domains)
- C4orf17 (chromosome 4 open reading frame 17)
- APOE (apolipoprotein E)
- LCP1 (lymphocyte cytosolic protein 1)
- COX6A1 (cytochrome c oxidase subunit 6A1)
- RPL6 (ribosomal protein L6)
- CYP27A1 (cytochrome P450 family 27 subfamily A member 1)
- ZFAND4 (zinc finger AN1-type containing 4)
- FABP2 (fatty acid binding protein 2)
- PFKFB2 (6-phosphofructo-2-kinase/fructose-2,6-biphosphatase 2)
- YOD1 (YOD1 deubiquitinase)
- RNASE4 (ribonuclease A family member 4)
